# CPC013 HT29 6H-BRD-U68942961-10.0

Organism: Homo sapiens
Source: Enrichr library LINCS L1000 Chem Pert
Set type: genes differentially expressed after treatment with a drug or compound
Resource: https://clue.io/

Up-regulated or higher (101):
AASS ABHD2 ADCY2 ADH5 AGO2 AK2 ALDH18A1 ANKRD10 ANXA4 APOE ARHGAP28 ASRGL1 ATP2A3 BATF BCL10 BFSP2 CA12 CA14 CACYBP CALM3 CAPN10 CBFA2T2 CCL25 CCND2 CD47
CDH3 CDHR1 CEP104 CERS4 CHRNG CLPX COL1A1 CPS1 CRKL CTNS DDX18 DGKZ DHRS7 DICER1 DNMT3L DSG2 EDA EI24 EIF4E ERBB3 ERLIN1 ESR1 FAM53C FLAD1 FOXC2
FUT6 GARRE1 GRIN2A GTF2H2B GULP1 GZMA H2AC11 H2BC4 HFE HNF4G HNRNPA3 HSD17B11 HSP90B1 IDUA ITGB5 ITPR1 JPT2 JUN KLK3 LIMK1 LOXL1 LOXL3 MAP2K2 MEIS3P1 MNAT1
MTMR7 NAXD NBR1 NCR3 NPHP4 ODR4 P4HA2 PKP3 POLD4 PRAF2 PROS1 PTK2B PTPN22 PUDP RADX RAP1GAP SPR ST8SIA3 TAX1BP1 TCF12 TG TP53BP1 TRIM13 UNC93B1 VCL
XPNPEP2

Down-regulated or lower (54):
- ABHD5 (abhydrolase domain containing 5, lysophosphatidic acid acyltransferase)
- ACSBG1 (acyl-CoA synthetase bubblegum family member 1)
- ACTL7A (actin like 7A)
- ACVR1B (activin A receptor type 1B)
- ADAM3A (ADAM metallopeptidase domain 3A (pseudogene))
- ADAMTS7 (ADAM metallopeptidase with thrombospondin type 1 motif 7)
- ADM (adrenomedullin)
- AGER (advanced glycosylation end-product specific receptor)
- AGRN (agrin)
- APOC4 (apolipoprotein C4)
- ASGR2 (asialoglycoprotein receptor 2)
- AURKA (aurora kinase A)
- C1orf115 (chromosome 1 open reading frame 115)
- CALU (calumenin)
- CAPG (capping actin protein, gelsolin like)
- CD163 (CD163 molecule)
- CETP (cholesteryl ester transfer protein)
- COMT (catechol-O-methyltransferase)
- COPB2 (coat protein complex I subunit beta 2)
- CPOX (coproporphyrinogen oxidase)
- CTAG2 (cancer/testis antigen 2)
- CTNNA1 (catenin alpha 1)
- CTSE (cathepsin E)
- CTTN (cortactin)
- CUL3 (cullin 3)
- DPP4 (dipeptidyl peptidase 4)
- DST (dystonin)
- DUSP4 (dual specificity phosphatase 4)
- EFNA4 (ephrin A4)
- EIF2B3 (eukaryotic translation initiation factor 2B subunit gamma)
- ELF4 (E74 like ETS transcription factor 4)
- ELP5 (elongator acetyltransferase complex subunit 5)
- ENDOU (endonuclease, poly(U) specific)
- FLNB (filamin B)
- FUBP1 (far upstream element binding protein 1)
- FUT6 (fucosyltransferase 6)
- GABBR1 (gamma-aminobutyric acid type B receptor subunit 1)
- GYPB (glycophorin B (MNS blood group))
- HNRNPL (heterogeneous nuclear ribonucleoprotein L)
- IL17RB (interleukin 17 receptor B)
- KARS1 (lysyl-tRNA synthetase 1)
- LGI2 (leucine rich repeat LGI family member 2)
- LHFPL6 (LHFPL tetraspan subfamily member 6)
- LINC01565 (long independently transcribed non-coding RNA 1565)
- LRRC15 (leucine rich repeat containing 15)
- MACF1 (microtubule actin crosslinking factor 1)
- PRKACA (protein kinase cAMP-activated catalytic subunit alpha)
- RETREG2 (reticulophagy regulator family member 2)
- SINHCAF (SIN3-HDAC complex associated factor)
- SKIC2 (SKI2 subunit of superkiller complex)
- STAT5B (signal transducer and activator of transcription 5B)
- STX4 (syntaxin 4)
- TIMM9 (translocase of inner mitochondrial membrane 9)
- TMEM242 (transmembrane protein 242)
